TRIO knockdown 96h HCC515
Homo sapiens, Enrichr library L1000 Kinase and GPCR Perturbations

Set type: genes differentially expressed after knockdown, knockout, mutation or overexpression of the named gene
Resource: https://clue.io/

Up-regulated or higher (300):
AAMP, ABCB11, ADAM12, ADAM5, ADGB, ADH6, ADIPOR2, AGXT, AIF1, AKIRIN2-AS1, ALDH1L1, ANKEF1, ANXA9, APEX1, ATF5, ATP1B4, ATP2A1, ATP5F1C, ATP5MC2, ATP7A, ATXN2, BCAM, BCL2L2, BET1, BLZF1,
BMP10, BMP5, BOK, BPY2, BTBD7, BTF3P11, C2orf68, CACTIN, CARD8, CCDC7, CCL27, CCN4, CD58, CDC34, CDC73, CDH9, CEP104, CFAP74, CLOCK, CNOT6, CNR1, COL4A6, COLQ, COPA, COX10,
COX7A2L, CP, CRYBA2, CTNNA1, CXCL5, CYP2A7P1, CYSLTR1, DBP, DKFZP434C153, DLAT, DLEC1, DNAJC17, DNPEP, DRD4, DUX4L8, DVL2, ECM2, EEF1AKMT2, ELP3, EPB41L4A-DT, ERLIN1, EXOC2, EXOC6B, F10, F2RL3,
FAM106A, FAM182B, FAM20B, FAM50B, FAM90A1, FBXW4P1, FCGR1A, FCGR1BP, FGF21, FGF3, FLT3LG, FMO6P, FSD1, GBX1, GCHFR, GFUS, GH2, GHRHR, GIPR, GLP2R, GLRA3, GNGT1, GNL3L, GON4L, GPR157,
GPR173, GPR25, GPRASP1, GREB1L, GREM2, GRHL2, GRK1, GRP, GRTP1, GSTM4, GTPBP10, H2BC17, H3C11, H4C7, HAUS2, HCRTR1, HIF3A, HIKESHI, HIRIP3, HNRNPA3P1, HOXD12, HRAS, HS3ST3B1, HS6ST1, HSF4,
HSPA12A, HSPB7, HTR7, HYDIN, IGF2-AS, IGHV5-78, INSIG1, ITGA6, ITIH3, JAG2, JAK3, JCHAIN, KCNK15, KCNQ4, KDM4D, KIAA1654, KIF24, KLF10, KLF12, KLK13, KLK14, KRT35, KRT5, LHX1, LINC00597,
LLPH, LOC100130741, LOC100131298, LOC100505960, LOC257152, LOC282997, LOC647070, LOC729799, LRP3, LRP6, LSS, MAB21L4, MADD, MAGEB3, MAGOH2P, MAP3K19, MAP3K6, METTL25B, MFSD11, MOCS3, MORC1, MOSPD3, MPST, MRPS14, MTMR7,
MUSK, MYH7, MYH7B, MYO7A, MYO7B, N4BP2L2-IT2, NBR2, NCLN, NDUFS3, NFYC, NHERF2, NRIP2, NRTN, NTNG1, NTRK3, OFD1, OLAH, OPRM1, OR2J2, OR7A17, OTOR, P2RX2, P2RX3, PAM, PAX3,
PCDHB17P, PCDHGA3, PCYT2, PDE12, PDHA1, PGAM2, PIAS3, PIK3C2B, PIK3R2, PISD, PKD2L2, PKLR, PLA2G2E, PLEKHA8P1, PLP1, PON1, POPDC3, PPIAL4A, PPP1R10, PPP1R13L, PRELP, PROSER1, PRR4, PSG3, PSMB10,
PSORS1C2, PTTG2, PURG, RAP1GAP, RAVER2, RERE, RNF10, RNF5, ROPN1B, RORB, RPL18, RUNX1, RXYLT1, SDHA, SELENOF, SEMA4F, SEPTIN2, SERPINB9, SETD6, SF3B1, SHMT2, SIL1, SLC16A10, SLC25A13, SLC27A3,
SLC5A4, SLC6A2, SMAD6, SMYD2, SNRNP25, SNTG2, SOX1, SPTB, ST13, STEAP3, SVEP1, SYCE1L, TADA3, TBX1, TBX4, TCHH, TEF, TH, THAP12, TIA1, TMEM74B, TNS4, TOB2, TOP3B, TRIM17,
TRPC3, TRPM1, TRPM3, TULP4, UBE4A, UBIAD1, USP49, UTP14A, VCX2, WDTC1, XAF1, ZC3H11A, ZFP36L1, ZIM2, ZNF157, ZNF197, ZNF224, ZNF343, ZNF419, ZNF493, ZNF500, ZNF556, ZNF675, ZNF767P, ZSCAN2

Down-regulated or lower (300):
RHO, GOLGA6A, MAD2L1, SCLY, TBL2, CD68, PUM3, YJU2, ATP5F1D, TXNDC15, IMPG2, PLPP3, TMEM212, ZP2, CFAP410, IL17RC, REXO4, EIF2S2, AGPAT3, KANK1, SRRM1, AP3D1, FGF23, RCC1, DNAJC16,
STAG1, SIKE1, ATP6V0B, N4BP2L2, FAM120C, ADAM20, VSIG10, ARHGEF16, IER3IP1, KCNJ14, TMLHE, USP16, HEMK2, JMJD1C, SRPRB, CSTF2T, SEMG1, SIRAL2, POLR2G, SEMA7A, SULT1E1, POLDIP2, SLC6A6, SNX29, DRC9,
ART1, PKD1, SYCP2, APRT, RAB27A, OAZ3, SP140, WASHC3, PABPN1, CFAP69, HUWE1, PPCS, LYL1, ATP6V1H, DESI1, BDKRB1, OXR1, DUOX2, RBL2, VOPP1, CILK1, RAB35, PHLPP1, SUN1, NOL6,
MST1R, APOC3, PRAMEF10, SH3BP1, TAF1D, GLP1R, GDF2, DMXL2, RECK, RPS27, G6PC2, STAM2, SPAG1, HMGXB3, RPL6, LARP7, NT5E, MPP2, ADAM22, MBD2, SLC35F6, ATP8B1, SNX19, PIGO, CEACAM5,
TXNDC9, MKS1, RXRB, NFX1, SOCS5, CCDC69, COX17, RBP3, NUS1P3, GGA3, CD59, NME3, ZBTB7A, BMP2, OSBPL3, DGKQ, ZIC4, PSMA7, H2BC15, MANF, OGFOD1, PALB2, C10orf88, VASP, HOXB3,
ZC3H14, FBXO38, CEP112, RFC4, VPS9D1, COPS4, APPBP2, GUCY1B1, CD69, PTPN9, ATP5PO, PEX19, TPMT, TRPM8, AHNAK, PBX2, RPS15A, KANSL3, LRRFIP2, YBX1, GDI2, ULBP2, UBE2H, SH2D3C, RPS7,
TRAF1, NNMT, OPRL1, ZFHX4, AGRN, VLDLR, WWP2, DOLK, NUP107, CD3D, RPS17, C1orf21, SPP1, ZC3H3, TUBGCP2, ARL4D, HOXB9, CAV1, HMG20B, CSNK1G2, CYP20A1, FANCC, ZNF280A, HAUS6, CCDC87,
BIRC5, ZDHHC24, GJB3, ZBED5, WWP1, MICU1, IARS2, MCM3AP, CAPN5, PPP1R11, SKAP1, KLHDC10, ARCN1, LAD1, ATP5PB, BCAN, PYCR3, RPP30, MYO19, CRH, MPRIP, ALOXE3, ARHGEF1, SLC38A1, BPTF,
RPL41, FSHR, KCNJ9, SRF, FZR1, AZGP1P1, PPARG, GPR50, SPEF1, KIAA0319L, UIMC1, BORCS8, ZCCHC4, PDLIM7, EHBP1L1, PRPF18, UPF3A, TEAD4, EOLA1, TSPAN3, FRAS1, STX17, NID2, AP2M1, NEU2,
BFSP2, GPKOW, ACBD4, TP73, RALA, GPM6B, BMP6, FASTK, ZDHHC17, ANXA2P2, KCNAB3, TAAR5, SPAG9, RAN, SLC25A32, BCLAF1, DDX43, TMEM38B, ACAD10, NDFIP1, MTA1, IGF2BP2, RELA, EVI5, LRP4,
APOBEC3F, PFDN6, KIAA0930, NFKBIB, CROCCP2, FAM153A, BCAP29, AXIN1, URB1, ZNF611, RPL37, ASMT, GET3, RPLP1, FAM168B, CCNT1, DCTN5, TRAIP, NUP214, NEURL1, TMEM51, TNFRSF11A, FOXN2, FNBP4, HCFC1,
DLC1, BRD7P3, OR1F1, PNN, YAF2, ZC4H2, GUCY2C, CDX1, TIMM50, CAPRIN1, SGK2, GRIN2C, FUBP3, HYI, BCAS2, DNMT1, SSX5, TBC1D16, NDUFB3, FAF2, MELK, PANK3, INTS12, RHEB, GATA4
